Set: Cytisine
Species: Homo sapiens
Database: Enrichr library LINCS L1000 Chem Pert Consensus Sigs
Set type: genes differentially expressed after treatment with a drug or compound
Resource: https://maayanlab.cloud/sigcom-lincs/#/Download

Up-regulated or higher (247):
ABCC5, ABLIM3, ACTC1, ADCY9, ADH1B, AKR1C1, AKR1C2, AKT1, ALDH1A3, ALG8, ALOX15B, APOD, ARG2, ARPP19, ASCC3, ASS1, AXL, AZGP1, BHMT2, BICC1, BMPR1A, BOP1, C1QA, C1QB, C2CD2,
C2CD5, CALCA, CAPN2, CAVIN3, CCDC86, CCR2, CD209, CD320, CD36, CDA, CDC20, CDKN2A, CFH, CGA, CHAC1, CIAO3, CIT, CLEC3B, COL4A6, CPM, CPSF1, CREB1, CRISPLD2, CSK, CX3CR1,
CXCL13, CYC1, CYP1B1, CYTL1, DCLK1, DCN, DDX39A, DDX47, DEGS1, DNAJA3, DNMT1, DUSP7, E2F2, ELOVL1, ENG, ERBB3, ETNK1, EXT1, FABP4, FAM114A1, FAP, FASTKD3, FBLN1, FBN2, FBXO21,
FCER1A, FGFR1, FGL2, FKBP14, FXYD5, GAREM1, GCLM, GLS, GNAI1, GOLT1B, GPAA1, GRPEL1, GRWD1, GSTT2, HMBS, HOXB2, HOXB7, HSD17B2, IDH3A, IGFBP6, INTS13, IRF4, ITGA4, ITGAM, JMJD6,
KAT2B, KCNK3, KIF14, KRT7, LGALS3BP, LOX, LPL, LUM, MAEA, MAGEA12, MAGEA3, MAGEA6, MAZ, MED13, MEST, MFAP5, MLLT11, MMP2, MPRIP, MRPL12, MRPL13, MRPS12, MRPS28, MS4A6A, MYC,
NAT1, NAV3, NBL1, NDUFS6, NETO2, NFYC, NID1, NNMT, NPY1R, NRIP1, NTS, NUSAP1, NVL, NXN, OSBPL10, P3H1, PAEP, PAFAH1B1, PCBP4, PCK1, PCOLCE2, PDLIM3, PDZD2, PEG10, PFKM,
PHACTR2, PIEZO2, PIGG, PLAAT3, PLAC8, PLAGL1, PLAT, PLK1, POLR3E, POLR3K, PPARG, PPIC, PPP1R14B, PPP2R1B, PRDX2, PRKAR2B, PROCR, PRUNE2, PSMB6, PTGIS, PTP4A3, PUF60, PYCARD, RAB8A, RARRES2,
RBM26, RBM3, RCAN2, RECQL, REEP1, RET, RHOBTB3, RPS4Y1, RTN2, S100A4, SASH1, SCRIB, SEC24A, SIX1, SIX2, SLBP, SLC19A2, SLC20A1, SLC25A32, SLC2A1, SLC38A1, SLC4A2, SLC52A2, SLC7A5, SMC1A,
SNAI2, SNRNP25, SORBS3, SP2, SPINK1, SQLE, STAP2, STK10, STUB1, SUB1, TAX1BP3, TBC1D12, TBL3, TENT4A, TFB2M, TGFB1, TGFB1I1, TGFBI, THBS1, TIMM13, TIMM17A, TIMM22, TIMM9, TIMP1, TIMP3,
TM9SF3, TMEM131L, TMEM165, TMEM45A, TMEM87A, TRIM14, TSPAN12, TTLL12, TUBA3D, TUBB6, TUBG1, TWIST1, TXNDC9, TYMS, UBB, USP7, VPS72, WBP11, XPO6, XYLT1, ZMPSTE24, ZNF146

Down-regulated or lower (249):
ACSM3, ACYP2, ADAMDEC1, ADD3, ADGRG6, ADH5, ADM, AGR2, AHSG, AK4, ALCAM, ALDH1A1, ALDH5A1, ALDH6A1, ANXA1, ANXA3, APOA2, APOE, AQP9, ARID5B, ASRGL1, ATF3, ATP1A1, ATP6V1E1, ATP6V1F,
ATP8A1, BAMBI, BCL2A1, BCL3, BCL6, BDH2, BMP7, BPI, BSPRY, CAPG, CAPN3, CCK, CD59, CD83, CD9, CDC42, CDH1, CDKN1A, CELSR2, CEP70, CETN2, CFAP298, CHI3L1, CHIT1, CLDN10,
CLEC5A, CLU, COL18A1, COL1A2, CRABP1, CRIP1, CST3, CSTA, CSTB, CXADR, CXCL2, CXCL3, CXCL5, CXCL8, DAXX, DDAH2, DDIT4, DEFB1, DIAPH2, DLK1, DNAJC10, DNMT3A, DOK5, DRC9, DSP,
DYNC1I1, DYNC1I2, DYRK4, EFHD1, EPB41L4B, EPCAM, EPHA4, EPHX1, ERAP2, ETNPPL, EYA2, F2RL1, FAIM, FAM171A1, FBXO11, FCGBP, FCN1, FLNA, FN1, FOSL2, FTH1, FUCA1, FXR1, GABRP, GALC,
GALNT12, GALNT3, GCA, GDI2, GLA, GMDS, GNAQ, GNS, GREB1, GRN, GSN, GSTZ1, HAT1, HEXA, HEXB, HPCAL4, HSP90AA1, ICA1, ID4, IFI27, IFITM1, IGF2BP3, IL1RN, IL2RG, IQCK,
IRF6, JAG1, KCNJ16, KCNJ2, KIF5C, KLHL24, KRT19, KRT5, LAMP3, LEFTY1, LGALS3, LGR5, LTA4H, LTF, LY75, LZTS3, MAFB, MAGEH1, MAP2K5, MAP7, MARCKSL1, MLF1, MLPH, MMP12, MMP3,
MMP7, MMP9, MPO, MRPS33, MT1F, MT1G, MYLK, NAMPT, NDRG2, NEBL, NEU1, NFATC3, NINJ1, NKG7, NLRP2, NPC2, NPDC1, NUDT11, OLFM4, PADI2, PAPSS1, PDP1, PEG3, PFKL, PGAP3,
PHF1, PLAUR, PLCB1, PLGRKT, PLSCR1, PLTP, PRAME, PRKCQ, PRNP, PROM1, RAB25, RARRES1, RIPK2, RNASET2, RPL36, RPL39L, RRAGD, S100A10, SAT1, SCAMP1, SCGB1D2, SCGB2A1, SCGB2A2, SDC4, SERPINA1,
SERPINA3, SERPINB2, SESN1, SFRP1, SGK1, SH3YL1, SHTN1, SIRT5, SLC25A14, SLC2A3, SOX17, SOX9, SPARC, SPDEF, SPINK4, SPINT2, SPP1, ST3GAL5, ST3GAL6, ST6GALNAC2, STAR, STOM, SVIL, SYK, TACSTD2,
TAF12, TCIM, TCN1, TESMIN, TF, TFDP2, TGFBR2, THBD, TJP2, TKTL1, TLR4, TOR1A, TREM1, TRIM22, TSC22D1, TSPYL5, TXN, TYRP1, UBQLN2, UCHL1, VTCN1, YME1L1, YPEL5, ZSCAN18
